# LJP007 A375 24H-bosutinib-3.33

Organism: Homo sapiens
Source: Enrichr library LINCS L1000 Chem Pert
Set type: genes differentially expressed after treatment with a drug or compound
Resource: https://clue.io/

Up-regulated or higher (76):
- PHGDH (phosphoglycerate dehydrogenase)
- GSTP1 (glutathione S-transferase pi 1)
- WARS1 (tryptophanyl-tRNA synthetase 1)
- STC2 (stanniocalcin 2)
- EIF4EBP1 (eukaryotic translation initiation factor 4E binding protein 1)
- GSE1 (Gse1 coiled-coil protein)
- MME (membrane metalloendopeptidase)
- NUPR1 (nuclear protein 1, transcriptional regulator)
- CLGN (calmegin)
- FOXC1 (forkhead box C1)
- SLC7A11 (solute carrier family 7 member 11)
- CDH1 (cadherin 1)
- RGCC (regulator of cell cycle)
- PER2 (period circadian regulator 2)
- SH2D1A (SH2 domain containing 1A)
- SCN3A (sodium voltage-gated channel alpha subunit 3)
- MUC5B (mucin 5B, oligomeric mucus/gel-forming)
- ATF4 (activating transcription factor 4)
- PAK3 (p21 (RAC1) activated kinase 3)
- NIBAN1 (niban apoptosis regulator 1)
- PID1 (phosphotyrosine interaction domain containing 1)
- DEPTOR (DEP domain containing MTOR interacting protein)
- CARS1 (cysteinyl-tRNA synthetase 1)
- DDIT3 (DNA damage inducible transcript 3)
- HMOX1 (heme oxygenase 1)
- NRGN (neurogranin)
- TBC1D31 (TBC1 domain family member 31)
- CEBPG (CCAAT enhancer binding protein gamma)
- CSRP1 (cysteine and glycine rich protein 1)
- COL1A2 (collagen type I alpha 2 chain)
- TMEM45A (transmembrane protein 45A)
- KDELR3 (KDEL endoplasmic reticulum protein retention receptor 3)
- NQO1 (NAD(P)H quinone dehydrogenase 1)
- NTRK2 (neurotrophic receptor tyrosine kinase 2)
- CD200 (CD200 molecule)
- ARF4 (ARF GTPase 4)
- DMAC2L (distal membrane arm assembly component 2 like)
- ACBD3 (acyl-CoA binding domain containing 3)
- PDGFA (platelet derived growth factor subunit A)
- SLC16A6 (solute carrier family 16 member 6)
- DDIT4 (DNA damage inducible transcript 4)
- ASNS (asparagine synthetase (glutamine-hydrolyzing))
- PCK2 (phosphoenolpyruvate carboxykinase 2, mitochondrial)
- XBP1 (X-box binding protein 1)
- GDF15 (growth differentiation factor 15)
- KLF4 (KLF transcription factor 4)
- RNASE4 (ribonuclease A family member 4)
- TNFAIP2 (TNF alpha induced protein 2)
- CD24 (CD24 molecule)
- WSB1 (WD repeat and SOCS box containing 1)
- CFD (complement factor D)
- SKIC8 (SKI8 subunit of superkiller complex)
- HAL (histidine ammonia-lyase)
- DEFB1 (defensin beta 1)
- UCHL1 (ubiquitin C-terminal hydrolase L1)
- GARS1 (glycyl-tRNA synthetase 1)
- MAL (mal, T cell differentiation protein (MAL blood group))
- SCNN1A (sodium channel epithelial 1 subunit alpha)
- AREG (amphiregulin)
- LPAR1 (lysophosphatidic acid receptor 1)
- COG5 (component of oligomeric golgi complex 5)
- PSAT1 (phosphoserine aminotransferase 1)
- SLC2A10 (solute carrier family 2 member 10)
- IGFBP1 (insulin like growth factor binding protein 1)
- SLC1A4 (solute carrier family 1 member 4)
- CBS (cystathionine beta-synthase)
- GOT1 (glutamic-oxaloacetic transaminase 1)
- FOXG1 (forkhead box G1)
- CHAC1 (ChaC glutathione specific gamma-glutamylcyclotransferase 1)
- SLC7A1 (solute carrier family 7 member 1)
- PYCR1 (pyrroline-5-carboxylate reductase 1)
- ARHGEF2 (Rho/Rac guanine nucleotide exchange factor 2)
- ITPR1 (inositol 1,4,5-trisphosphate receptor type 1)
- MTHFD2 (methylenetetrahydrofolate dehydrogenase (NADP+ dependent) 2, methenyltetrahydrofolate cyclohydrolase)
- RCAN1 (regulator of calcineurin 1)
- PSPH (phosphoserine phosphatase)

Down-regulated or lower (44):
FOXJ3, MEIS1, PMP22, KRT8, DLC1, FABP6, CD36, BNIP3, LAPTM4B, CD59, UGCG, EDNRB, ARID4B, IGFBP7, SPARCL1, TUBB6, HLA-DPA1, MGP, VGLL4, WT1, PLOD2, ADGRF5, ADGRL2, HOXC6, GRWD1,
TGM2, PRDX2, VDAC1, PACSIN3, RARRES2, TFPI2, HLA-DQA1, DMTF1, GPI, TGFBR2, RPS6KA1, SPRY2, C3, LGALS1, ALDOC, STOM, TSPAN13, TPM1, TIMP3
